Gene list: CRCGN008_HEPG2_24H:D15
Species: Homo sapiens
Database: Harmonizome dataset Carcinogenome Chemical Perturbation Carcinogenicity Signatures
Description: o-nitrosotoluene 10.2 um perturbation at 24 h in HEPG2 (Carcinogenome)
Set type: small molecule perturbation
Association: gene-small molecule perturbation associations by differential expression of gene following small molecule perturbation
Measurement: gene expression by L1000 assay

Increased expression (65):
ATP11B HERC6 SUV39H1 INPP4B RELB CXCR4 SSBP2 EDN1 PLSCR1 CYCS MLLT11 MKNK1 DNM1 TIAM1 MCOLN1 PRR15L MMP2 P4HTM FRS2 MYC TCFL5 MSRA CHN1 FHL2 PTPN6
PMM2 CTSL PLCB3 LPAR2 LOC122526780 SFTPB PLSCR3 NT5DC2 ANO1 EML3 GPER1 ICAM1 TBX2 CDK20 ACP6 RANBP10 CCL2 MAPKAPK5 NFATC4 LDOC1 CDK6 GDPD3 PELI2 MOSPD3 IGHMBP2
IFI44L ARFIP2 LGALS8 MX1 WDR83OS APBB2 RFNG PYCR1 NLRP2B PRUNE1 SNX7 DNMT3A FAM193B MARK3 MBOAT7

Decreased expression (45):
- PPP2R3C (protein phosphatase 2 regulatory subunit B''gamma)
- HERPUD1 (homocysteine inducible ER protein with ubiquitin like domain 1)
- LDHD (lactate dehydrogenase D)
- TM9SF3 (transmembrane 9 superfamily member 3)
- IARS2 (isoleucyl-tRNA synthetase 2, mitochondrial)
- RPN1 (ribophorin I)
- HIF1A (hypoxia inducible factor 1 subunit alpha)
- ST6GALNAC2 (ST6 N-acetylgalactosaminide alpha-2,6-sialyltransferase 2)
- ABL1 (ABL proto-oncogene 1, non-receptor tyrosine kinase)
- TM9SF2 (transmembrane 9 superfamily member 2)
- HLA-DMA (major histocompatibility complex, class II, DM alpha)
- ATP6V0B (ATPase H+ transporting V0 subunit b)
- SLC35F2 (solute carrier family 35 member F2)
- TLCD3A (TLC domain containing 3A)
- CCNB1 (cyclin B1)
- ATF5 (activating transcription factor 5)
- XPNPEP1 (X-prolyl aminopeptidase 1)
- SERPINE1 (serpin family E member 1)
- OXA1L (OXA1L mitochondrial inner membrane insertase)
- NLRP4 (NLR family pyrin domain containing 4)
- DDB2 (damage specific DNA binding protein 2)
- ACAA1 (acetyl-CoA acyltransferase 1)
- LOC124907782 (dual specificity protein phosphatase 22)
- ENOPH1 (enolase-phosphatase 1)
- SCCPDH (saccharopine dehydrogenase (putative))
- CAB39 (calcium binding protein 39)
- HSPA8 (heat shock protein family A (Hsp70) member 8)
- ITGB1BP1 (integrin subunit beta 1 binding protein 1)
- COPG1 (coat protein complex I subunit gamma 1)
- RNF167 (ring finger protein 167)
- CHEK1 (checkpoint kinase 1)
- IDH1 (isocitrate dehydrogenase (NADP(+)) 1)
- CDKN1B (cyclin dependent kinase inhibitor 1B)
- LSM6 (LSM6 homolog, U6 small nuclear RNA and mRNA degradation associated)
- NFU1 (NFU1 iron-sulfur cluster scaffold)
- NANS (N-acetylneuraminate synthase)
- DYNLT3 (dynein light chain Tctex-type 3)
- TMEM50A (transmembrane protein 50A)
- LIMA1 (LIM domain and actin binding 1)
- HSD17B11 (hydroxysteroid 17-beta dehydrogenase 11)
- NUP93 (nucleoporin 93)
- CRYZ (crystallin zeta)
- PRRG1 (proline rich and Gla domain 1)
- CARS2 (cysteinyl-tRNA synthetase 2, mitochondrial)
- RAB29 (RAB29, member RAS oncogene family)
